Set: APTO-253_COLO 205
Species: Homo sapiens
Database: Harmonizome dataset Tahoe Therapeutics Tahoe 100M Perturbation Atlas
Description: APTO-253 perturbation in COLO 205 cell line (Tahoe Therapeutics)
Set type: drug perturbation
Association: gene-drug perturbation associations by differential expression of gene following drug perturbation
Measurement: gene expression by RNA-seq

Increased expression (100):
- LMO7 (LIM domain 7)
- GCLC (glutamate-cysteine ligase catalytic subunit)
- MACC1 (MET transcriptional regulator MACC1)
- SPTBN1 (spectrin beta, non-erythrocytic 1)
- SMAD3 (SMAD family member 3)
- SLC12A2 (solute carrier family 12 member 2)
- MYO1E (myosin IE)
- RNF213 (ring finger protein 213)
- DNAJC15 (DnaJ heat shock protein family (Hsp40) member C15)
- EPSTI1 (epithelial stromal interaction 1)
- CYP3A5 (cytochrome P450 family 3 subfamily A member 5)
- STAT1 (signal transducer and activator of transcription 1)
- EXT1 (exostosin glycosyltransferase 1)
- ANXA2 (annexin A2)
- AKAP13 (A-kinase anchoring protein 13)
- KLF6 (KLF transcription factor 6)
- ZSWIM6 (zinc finger SWIM-type containing 6)
- TRIM2 (tripartite motif containing 2)
- MCU (mitochondrial calcium uniporter)
- LRCH1 (leucine rich repeats and calponin homology domain containing 1)
- SIPA1L2 (signal induced proliferation associated 1 like 2)
- INTS6 (integrator complex subunit 6)
- TNFRSF21 (TNF receptor superfamily member 21)
- VCL (vinculin)
- GULP1 (GULP PTB domain containing engulfment adaptor 1)
- HSPA5 (heat shock protein family A (Hsp70) member 5)
- ARHGAP26 (Rho GTPase activating protein 26)
- GMDS (GDP-mannose 4,6-dehydratase)
- RSAD2 (radical S-adenosyl methionine domain containing 2)
- EPS8 (EGFR pathway substrate 8, signaling adaptor)
- TXNRD1 (thioredoxin reductase 1)
- H1-0 (H1.0 linker histone)
- EREG (epiregulin)
- DUSP10 (dual specificity phosphatase 10)
- SPATS2L (spermatogenesis associated serine rich 2 like)
- HSP90B1 (heat shock protein 90 beta family member 1)
- SPAG9 (sperm associated antigen 9)
- RIGI (RNA sensor RIG-I)
- AREG (amphiregulin)
- TM4SF19 (transmembrane 4 L six family member 19)
- DSPP (dentin sialophosphoprotein)
- TJP1 (tight junction protein 1)
- HKDC1 (hexokinase domain containing 1)
- KYNU (kynureninase)
- ABHD2 (abhydrolase domain containing 2, acylglycerol lipase)
- MX2 (MX dynamin like GTPase 2)
- DNAJC3 (DnaJ heat shock protein family (Hsp40) member C3)
- VMP1 (vacuole membrane protein 1)
- ANKRD10 (ankyrin repeat domain 10)
- FZR1 (fizzy and cell division cycle 20 related 1)
- SPATA13 (spermatogenesis associated 13)
- HCN1 (hyperpolarization activated cyclic nucleotide gated potassium channel 1)
- YWHAZ (tyrosine 3-monooxygenase/tryptophan 5-monooxygenase activation protein zeta)
- SHB (SH2 domain containing adaptor protein B)
- ARHGEF38 (Rho guanine nucleotide exchange factor 38)
- VPS37B (VPS37B subunit of ESCRT-I)
- CTNNA1 (catenin alpha 1)
- POF1B (POF1B actin binding protein)
- ELOF1 (elongation factor 1)
- ALCAM (activated leukocyte cell adhesion molecule)
- ETV6 (ETS variant transcription factor 6)
- ITGA2 (integrin subunit alpha 2)
- EFNB2 (ephrin B2)
- MSI2 (musashi RNA binding protein 2)
- CTNND1 (catenin delta 1)
- SP100 (SP100 nuclear body protein)
- MAN1A1 (mannosidase alpha class 1A member 1)
- DDX60L (DExD/H-box 60 like)
- LURAP1L (leucine rich adaptor protein 1 like)
- INPP4B (inositol polyphosphate-4-phosphatase type II B)
- DDX60 (DExD/H-box helicase 60)
- NCEH1 (neutral cholesterol ester hydrolase 1)
- EZR (ezrin)
- PLSCR2 (phospholipid scramblase 2)
- PARP14 (poly(ADP-ribose) polymerase family member 14)
- MACF1 (microtubule actin crosslinking factor 1)
- TMEM65 (transmembrane protein 65)
- BAIAP2L1 (BAR/IMD domain containing adaptor protein 2 like 1)
- PDLIM5 (PDZ and LIM domain 5)
- PRKCA (protein kinase C alpha)
- B3GNT5 (UDP-GlcNAc:betaGal beta-1,3-N-acetylglucosaminyltransferase 5)
- PPARG (peroxisome proliferator activated receptor gamma)
- FNIP1 (folliculin interacting protein 1)
- NQO1 (NAD(P)H quinone dehydrogenase 1)
- SMURF1 (SMAD specific E3 ubiquitin protein ligase 1)
- LOC102724023 (glutamine amidotransferase class 1 domain containing 3B)
- IGF1R (insulin like growth factor 1 receptor)
- MGAT5 (alpha-1,6-mannosylglycoprotein 6-beta-N-acetylglucosaminyltransferase)
- MAP7 (microtubule associated protein 7)
- MEIS2 (Meis homeobox 2)
- ZC3HAV1 (zinc finger CCCH-type containing, antiviral 1)
- LAMA4 (laminin subunit alpha 4)
- IFIT2 (interferon induced protein with tetratricopeptide repeats 2)
- IQGAP1 (IQ motif containing GTPase activating protein 1)
- ITGA6 (integrin subunit alpha 6)
- TCF7L2 (transcription factor 7 like 2)
- ABLIM1 (actin binding LIM protein 1)
- GAREM1 (GRB2 associated regulator of MAPK1 subtype 1)
- USP53 (ubiquitin specific peptidase 53)
- KIAA1217 (KIAA1217)

Decreased expression (100):
TPT1, B2M, GAPDH, LCN2, LYZ, RPL35A, ZMYND8, RPS6, FTL, HLA-B, EIF1, RPL11, HLA-A, RPS29, RPS27, PTMA, PKM, N4BP2L2, RPL23, TMSB10, CSTB, RPS13, P4HB, NDRG1, RPS8,
IFI27, RPL31, RPS27A, ANKRD11, SCD, FNDC3B, MT2A, EGLN3, SNTB1, S100P, POLR2A, ERO1A, FTH1, RAB6A, TXNIP, RPS25, TSC22D1, SLC38A1, SFTPA2, TPI1, MAP3K5, EIF4G3, NT5C3A, RPS23, RPL7L1,
ELF3, RPL19, UBC, RBCK1, RPL7, IFI6, PGK1, RPS12, RPL37A, DHRS3, PABPC1, PHF3, HELZ, RPS20, RPS24, UBR2, PLA2G2A, CANX, EGR1, POTEF, CBFA2T2, S100A9, SCAF11, RPL34, CTSD,
KPNB1, WSB1, ZNRF3, RPS19, VEGFA, RPL9, RPS16, RPS3, SBF2, SAP18, VDAC1, RPLP1, RALGAPA2, PRRC2B, EIF2S2, KTN1, NCOR2, LOC112694756, SAMD12, RPL38, RABGEF1, ZFAND3, BICRAL, EPRS1, RPLP2
